# MYCN (DataSet_03_188)

Organism: Homo sapiens
Source: KnockTF
Method: differential expression after knockdown or knockout of a transcription factor or cofactor; direction is not given

Most changed genes, in the source's order (500):
TP53INP1, MIR568, ZNF610, CLIP3, LGR5, MIR516A1, MIR637, KLHDC8A, RRAS, HK2, RGS9, NT5DC3, CRISPLD2, TP53TG3, LIX1, NPY6RP, CD68, DYRK1B, KLHDC1, S100A16, CD320, CAPN6, SV2A, IRF6, MIR1205,
ZNF699, TRANK1, PCDHB7, MAP6, MT1X, ENTPD3, CSGALNACT2, NPR2, EDNRA, MRM1, PEX39, SLC66A3, SFXN2, PDZD2, NOLC1, RPSAP9, ZNF284, RPL13P5, MIR376B, PMAIP1, SKAP2, AQP10, NARF, KRTAP5-3, PCDHB5,
MMP15, CCDC86, MIR634, POLR3G, DBH, RUSC2, FNDC5, TMEM130, LINGO4, PLXNB3, MIR4263, NAT10, TPP1, MLKL, MFSD6, GMPR, LYST, SECISBP2L, NR2C2AP, NID1, MTM1, CEP70, APLNR, KLF15, SPOPL,
MIR4324, MAP7D3, MT1G, TMEM38B, GPR162, C7, KPNA5, OPTN, NOP16, MIR154, FBXW2, SGSM1, TLR4, APH1B, SNHG8, ARMC9, CALML4, CTSO, TMEM150C, ZNF585A, MED11, PRPF4, EMP3, LOC100128288, TIMP3,
MIR4307, PGM2L1, IPO11, TPRG1L, LIN28B, MIR1185-1, ORAI3, LPAR3, HIPK2, DARS1, MIR921, CENPQ, CRAT, ACTL6B, ABHD4, CABP5, CNNM1, DSTNP2, IRAK4, CMTM4, MIR548Y, GAS5, ESR1, CPT1C, TGFB1I1,
PODXL2, PARD6A, CCR10, RRS1, TRAPPC6B, KLHDC8B, TRIB1, ACVRL1, LRRC32, MIR487B, FAM124B, RRP7A, MDGA1, ARL9, SERP2, AKTIP, DHX33, HRH3, DHX37, SCD5, ZBTB41, MIR300, MIR329-1, WDR4, GPNMB,
CCNG2, MIR656, BCORL1, CYLD, RRP12, ABHD5, POLR3E, PFAS, NPTXR, STYX, ZNF229, MPV17L2, PKN2, LRRC46, KIF3A, EXOSC5, PLGLA, PLLP, JUP, NBEAL1, SUV39H2, METTL1, NOC3L, GTF2IRD2, ATMIN,
NUDT17, UXS1, VPS4B, ELF1, MYBBP1A, KATNAL1, MIR601, WIZ, LUM, URB2, YPEL3, DDX25, GPATCH4, ARHGEF40, LOC728613, LRRCC1, SOS2, TP53I3, LMNB1, ZNF836, DCAF4, NPPC, OSTM1, VWA5A, LRP10,
DKK3, CHIC1, GCSH, ZNF585B, ZNF140, HSD17B14, ANAPC1, CD1E, SAMD9, SRR, ZFP90, TRIM21, ZNF611, MID1IP1, CNDP2, ELF4, ZNF189, TFAP4, ANGPT1, NXT2, PCDHB15, FJX1, MCHR1, ANKRD13B, RRAGB,
ZNF554, OXA1L, TMC7, MIR1246, PYCR1, MIR197, WDR47, GPR137C, DDX21, MIR539, PGAM2, SUSD1, SCCPDH, GSTA2, THAP4, NFASC, WDR37, GPR39, PURG, RPL22L1, ZNF599, DDN, ARL6, ZBTB20, MIR1471,
ENG, SEPTIN11, PSG5, LYAR, LOC729609, ACSS2, MYD88, MYBL1, BCAS3, ABHD2, FBXO4, TFPT, CTH, WDR36, CDCA7, MMD, DHX32, SH3PXD2A, LFNG, PDGFRL, MYB, TDRD1, ZNF223, MIR1203, BBS9,
AADAT, GH1, DENND5B, MIR17HG, UBE2Q1, MGP, MATN2, ICAM2, C19orf48P, EFNB1, GLYATL2, MIR3193, CCNA2, RP2, ATL3, SDC4, NOL6, ZNF423, ZNF572, MFAP2, C8orf48, RCBTB2, PCDHB8, HOMER1, CCNDBP1,
ZFP28, LMO7, EFCAB10, OLFM2, MIR30C2, RPH3A, XPO5, MIR329-2, HEATR5A, MAP4K2, S100B, STOX1, RIT1, MT2A, NRARP, RPL13AP20, NEO1, ZNF233, ZNF582, KLF12, NANOG, RHOBTB1, ENOX2, GDF15, C1orf198,
DNASE1L1, WDR3, GOLGB1, SPAG11A, ERC1, SBK1, ADISSP, DPH2, TSEN2, ADAM11, NAGK, TAGLN2, DOCK5, RABEPK, DENND1B, CRIP1, PROKR1, ZNF846, AKAP4, MIR328, AKAP5, ELOVL4, KLF2, ZNF461, EFEMP2,
CLSTN3, MEIS2, HR, REC8, DCTPP1, CDS2, CLDN4, MTRNR2L10, RCL1, UHRF1, CMKLR1, NOP2, METTL14, TTC39C, ZNF230, CNKSR1, NCF1C, NES, PPCS, ECE2, NAAA, ZSCAN12P1, DCTD, COG6, HECTD2,
RPS14, KIF13B, ENPP4, SDHAF2, RND2, LITAF, PDZRN3, PAK1IP1, TMEM87B, ATG9A, ZNF480, DDX10, TMBIM1, CAMK1D, DPP6, GCC2, OGFOD1, LBR, ZNF385A, KIF5A, FNDC3A, MIR3189, PAX6, MIR4266, ZNF420,
SHISA4, RRM2B, MEG3, PCDHB4, ACTMAP, ZNF367, SGPP2, ZNF506, C22orf46P, IPO4, SGSH, ISLR2, TLCD5, STC2, NIPSNAP3B, ITSN2, CPT1A, LCE2D, SIAH2, QPCTL, BLTP1, CPEB4, RUFY2, CCL2, EPAS1,
MEF2A, CENPN, PGAP2, PNRC2, MIR620, MTMR7, IMPA2, GALNT1, PCDHB14, IFT80, TNPO2, TMEM107, PLXNA3, ZNF350, RRP15, PCDHB10, UHMK1, JAM3, KIF3B, MIR4306, ARL8A, ZFP14, LIAS, LCP1, TMEM45B,
MIR3177, KICS2, SHD, FZD2, GSTM4, C17orf100, RENBP, ZNF559, PCBP4, KLHL36, KDM1B, TADA3, RET, CDC50A, KLHL28, RAMP2, SCFD2, ACTR3BP2, IQGAP3, ZBTB5, KBTBD8, S100A13, DCX, MTHFD1L, MIR3175,
SDC1, MIR3115, PHYHIPL, TIMM50, KCTD7, KLHL27, USP31, TMEM154, PNO1, RTN2, PTGFRN, MEIS3P1, GCAT, GOLGA1, METAP1, LOC100272217, MIX23, ZHX2, ZNF283, ZNF527, NPM3, OGT, NEK7, MAP3K12, GEMIN5
